# RHOA

Organism: Homo sapiens
Source: Harmonizome dataset CM4AI KOLF21J CRISPRi Gene Perturbation Atlas
Set type: gene perturbation
Association: gene-gene perturbation associations by differential expression of gene A following perturbation of gene B
Measurement: gene expression by RNA-seq

ras homolog family member A.  (NCBI Entrez Gene Database, 387)

Increased expression (346):
GLIPR1L1, GATA3, APOM, GABRR1, SHD, CTSK, PBXIP1, FAAP24, KCNK2, ATP2A1, PRRT3, TRIM21, TRPM2, ASIC4, C1QTNF7, CCDC73, KCND2, ZXDB, TAS2R20, HKDC1, SLC23A1, ACOT6, ZNF408, CYTIP, LHFPL1,
C11orf91, C8orf48, LKAAEAR1, GOLGA8H, H4C2, SPATA2L, FAM90A1, NCMAP, PRICKLE3, BRINP3, MTTP, C12orf71, TRIM74, TRIM72, RCSD1, SLC16A6, NPSR1, MYL5, SIRT4, AIFM3, MSS51, CCDC68, UGT1A8, BMP8A, KCNRG,
FBLN5, TBX15, C11orf87, NRROS, ATOH8, VSX1, ADH6, TRPC5OS, PRDM16, LGALS2, ATG4A, JPH2, SP6, IKZF3, NWD1, PNLDC1, SPAG1, RAMP1, SIMC1, PANO1, ADAMTSL2, RHD, ABI3BP, ZNF792, CA9,
BAAT, TTLL9, PCDH8, SH3RF2, SHISA7, LCN12, KCNE4, TTPA, OR6A2, PCGF1, TMEM82, NUDT19, SHE, LONRF3, ELL3, SPMIP6, CRYZL2P-SEC16B, AFG1L, RIPOR1, GNGT2, GBP1, NHLH2, RCAN2, C2orf72, CCER2,
MYH1, LDB2, SPRR2A, GTF2IRD2, IQCF1, COXFA4L2, ZNF441, DEPP1, TENT5C, ZC3H11C, CPNE8-AS1, KIF1C-AS1, RPS21-DT, CSP2, TMDD1, SPDYE12, AKAIN1, CLEC20A, UBE2L5, H4C13, ODAD3, GARIN1A, MPIG6B, CFAP100, DNAAF8,
SAXO5, PCP4L1, ZSWIM1, CFAP99, PTPRQ, PCDHA1, PPP2R5B, RAB41, DPF3, ZMAT5, FOXL2, TMPRSS11D, CAMK1, FOLR1, IL11RA, SLC5A4, PROKR1, SLC26A9, SLC22A25, TMEM233, GPR37L1, ABCA9, ATP6V1G2, SAMD13, ABHD15,
PGA5, PP2D1, PGLYRP1, OPLAH, SLC12A5, PRR15, GZMM, C1orf167, OR2A12, ZIC4, SUMO4, THAP10, KLHDC8A, GET4, DCLK3, FGR, ZNF784, RNFT1, LY96, NEIL1, F11, SLCO2B1, KLF1, MAP6, CFAP61,
AQP5, SLC17A8, EBF4, RNF207, FCRLB, PLD1, CH25H, FIGNL2, CT55, NLRC3, SMIM17, TAPBPL, ADGRA1, EPHA10, INHA, ADAM2, KLK13, NDNF, DRD5, CCDC184, PLEKHN1, VWA3A, VWA7, IL15, LRRK2,
COMP, PDZRN4, GABRR3, SFRP5, TRIM50, CALHM2, TAC4, TAC1, TDRD12, MSR1, KLK4, KLK5, KLK7, TRADD, PEBP4, FBXO47, CER1, AKR7A3, ELN, SPIN2A, KCNH1, DISP2, TSKS, HLA-DMB, COL5A2,
ITPKB, KCTD11, DEFB134, AHRR, CHRM4, CNR1, AGBL1, NOL11, NFE2, UFSP1, IRX4, POPDC2, WNT5A, MEIOB, SEZ6L, AHSP, KCNK15, GOLGA8J, LIF, STARD5, KCNA3, NTSR1, HMGB4, PRSS51, ZMYND12,
SEL1L2, SPATA32, MFSD6L, DES, FAT2, LRRC36, NGF, RAB3IL1, BATF2, ANAPC2, STARD10, MGAT5B, SLC7A7, SERPINB4, RIN1, IGIP, ABCA12, C3orf62, TULP1, AK8, EBF1, NENF, RAMAC, CD44, PPP2CB,
XAB2, GAP43, CCDC102B, NANP, ESPN, MTA1, MGAT3, TK2, PAK4, NFIA, PTGR2, KLF6, HSD17B3, MT1X, DENND2D, DESI1, RSRP1, ST6GAL1, SEMA3A, PAICS, GABRB3, HS3ST4, HOMER1, TOX, TMSB10,
RBM25, INPP5E, MCM3AP, PPP3CA, GNA14, ST3GAL6, DCTN2, RUNX1, MED16, FAM227B, TIMP3, PDSS1, POLE3, EEIG2, POU6F2, PPP2R2D, TEX10, CADPS2, ZNF264, FBXW8, EPS8, NPC1, ZDHHC6, SASH1, NOTCH1,
MAF1, VANGL2, ZNG1B, ZNF746, RAD17, PPP3CC, IRF2, FKBP8, NR6A1, VEZT, PPIL1, ME1, DNAJC2, TK1, KMT2A, SEC16A, SREBF2, DMD, ZIK1, FOXN3, CHST6

Decreased expression (211):
USP15, MPND, LURAP1, SPMIP4, VPS39, WASHC3, ZNF557, CHMP4C, ANKMY1, SMAD6, BICRA, RELL1, ARHGAP4, SPSB3, ANXA9, PPIL6, PEX11B, VPS9D1, RFX4, PCED1A, ACOX2, COL28A1, CPM, PDGFRA, SEMA7A,
PHF21B, C19orf81, C7orf78, PLEKHG4, CNTNAP2, MED18, ATP8B3, FN3K, TBC1D8B, DZIP1L, CMYA5, SNPH, SYCP3, MYO1H, SEZ6, FLNC, CRTC2, RHOA, DYRK3, HRK, FGF4, ARHGEF25, ALG1L2, AGMAT, ASMT,
MPV17L2, TMEM196, H2BC12, KCTD19, CREG2, CC2D1B, OTOG, MYO15A, PDP1, PDAP1, FCHSD1, ODAD2, SORCS2, XKR5, NUDT16, SLC9B1, RAB40B, CCNP, C3orf18, H2AC7, COL9A3, RAPGEF3, CPNE7, LEMD1, P2RX4,
TRAP1, BCAT2, PTAR1, TAF9, UBE2I, REDIC1, ANKRD11, RAB11FIP1, MAPRE2, SPINDOC, DIRAS1, WASHC1, PHLDB3, SLC25A37, PPL, AURKAIP1, SMCO4, OSTF1, MACROH2A2, CENPL, ETV6, SPATA21, HMGN1, TPM1, WWOX,
CYCS, TMTC3, TMEM160, NR2E3, ZNF772, CCDC192, RNF123, SBF1, ATP5MC2, DIAPH2, TOMM5, GALNT13, RAD52, GLCCI1, MTUS1, KANK1, EIF1, U2AF1L4, SPATA7, RPS25, FBXW5, EDNRB, TRPV1, RPS8, PPP1R12C,
AATF, OSER1, SUGT1, MRPS9, ERV3-1-ZNF117, MAF, TIFA, PLAAT5, LRBA, ANKEF1, CEACAM1, EFNA3, SMG9, KCNJ14, MCTS1, CBX7, LRRC17, RARRES1, TOM1L2, ZNF764, KCNV2, RUMY4, THEMIS2, KLHL14, TMEM74,
NFKBIZ, LATS2, UCK1, EEF1AKMT2, FAM168B, ATP13A2, PDXK, ROCK2, FAM3C, SET, ZC3H4, PAFAH1B3, MIPEP, HNRNPR, MYCBP, MFF, RFC3, CMTM8, GSDMB, BEST4, ADAMTSL3, CCDC74B, SLC22A2, BBOF1, ABCB9,
TNFRSF25, LRRC27, ARL16, MAP1LC3A, MLKL, TCL1A, TRIM45, SLC15A2, C5orf63, HHIPL1, TMEM238, KCNAB2, MYH11, VIPR2, ELAC1, MKKS, PCID2, RIPOR2, GDPD1, COL25A1, BIVM, HVCN1, PAXIP1, PCYOX1, RAC3,
FMC1, CAMK2N1, KCNH7, GAS6, OAZ2, BMI1, GRK5, MAN2B2, GALR1, HYDIN, MUC12
